GSE149264,GSE149267_2_v_5_trp53_mouse
Mus musculus (genes given as human orthologs), Harmonizome dataset RummaGEO Gene Perturbation Signatures

wt egg rep ii mouse vs trp53 mz ko early 2 cell rep embryo tag mouse (RummaGEO, )

Study: GSE149264, GSE149267
Link: https://rummageo.com/term-search?q=GSE149264,GSE149267
Set type: gene perturbation
Association: gene-gene perturbation associations by differential expression of genes across RNA-seq samples from NCBI GEO
Measurement: gene expression by RNA-seq

Increased expression (668):
AADACL3 ABCF3 ABT1 ACO1 ACSF3 ACTG1 ADAMTS2 ADCY7 ADGRL4 ADM AGFG1 AIMP2 AKR1B1 ALDH1A2 ALDH6A1 ALDOA ALG12 AMBRA1 AMN1 AMZ2 ANAPC15 ANKDD1A AP2M1 APBB1IP APOL6
APOO ARG2 ARHGAP22 ARK2N ARL14EPL ARPC1A AS3MT ASB15 ASB8 ASGR2 ATF3 ATF7IP ATN1 ATOSA ATP5MF ATP5PB ATP6V0C ATP6V0D1 ATP6V1E1 ATP6V1F ATP6V1G1 AVEN B4GALT4 BACC1 BAIAP3
BAMBI BBS1 BCAS1 BCAT1 BCKDHA BCL11B BIRC5 BLOC1S2 BMPER BNIP1 BNIP3L BOP1 BRMS1 BTRC C11orf24 C16orf96 C18orf32 C19orf85 C1QTNF3 C2orf66 C3orf38 C4orf17 C5orf52 C8B C9orf85
CA5B CA9 CAB39L CALB1 CALM2 CAMLG CAND1 CAPN1 CAPZA1 CAPZB CBX5 CBX8 CCDC12 CCDC200 CCDC60 CD2BP2 CD3D CD7 CD9 CDK17 CDK20 CDK5 CDPF1 CEP70 CFAP300
CFAP54 CFAP97D2 CFL1 CFL2 CHCHD2 CHRNB4 CIAO1 CLEC12A CLTB CLYBL CMKLR2 CMTM2 CNIH1 CNNM2 CNPY2 COG4 COLGALT2 COPS4 COPS6 COPS7A COPZ1 COX6A2 CPLX1 CPNE9 CPSF4L
CRB1 CRBN CRCP CRIPT CS CSRNP2 CTSH CTXN2 CYB5A CYBRD1 CYP4F22 DAD1 DBNDD1 DCAF11 DCDC2C DCST1 DCTN5 DDIT3 DEDD DERL3 DESI1 DET1 DHDDS DLEC1 DLST
DMAC1 DNAI7 DNAJA3 DNAJB1 DNAJC14 DNAJC18 DNAJC5G DNMT3L DOK6 DOLK DPCD DRAM2 DRAP1 DRC4 DRG1 DSTN DUSP19 DUSP4 DXO DYM DYNC1I2 DYNLL1 DYNLL2 DYNLRB1 EEF1A1
EEF1D EEF1E1 EEF2K EFCAB6 EGFR EI24 EIF1AX EIF1B EIF2D EIF2S3 EIF3H EIF4B EIF4E EIF4E1B EIF4E2 ELF3 ELOF1 ELP2 ELP3 ELP6 EMC8 ENOX1 ENPP5 ENTPD6 EPB41L4A
EPB41L4B ERCC3 ERGIC3 ERH ESD ESRRG FAAP24 FABP12 FAM162A FAM168B FAM187B FAM229B FAM89B FARP1 FBP1 FCF1 FDFT1 FDXACB1 FERRY3 FKBP9 FMNL3 FN1 FNTB FOXJ3 FSCB
FTH1 FTSJ1 FZR1 G6PD GABARAP GALM GALT GANAB GCKR GDAP2 GDI1 GEMIN6 GEMIN7 GFRA1 GLRX5 GMPR GNA14 GNB1L GNG3 GOT2 GPD1L GPR107 GPR12 GPR137B GRPEL1
GSTT4 GYG1 GYPC H3-3A HEXD HEXIM1 HFE HHIPL2 HHLA1 HIVEP3 HK1 HMGN1 HRAS HRK HROB HTR5A HTRA4 IDNK IDO2 IDUA IFITM10 IFT46 IGFBP6 IGFBP7 IL10RB
IL12RB2 IL2RA IMP3 IMP4 INPP5K IPPK IQCF5 ISCA1 ITFG2 ITM2B JAM2 JAZF1 JOSD1 JPT1 JPT2 KATNAL2 KBTBD11 KCNG3 KCNG4 KCNK4 KDM2B KLC2 KLF11 KLHDC3 KLK13
KNSTRN KPNA2 KREMEN1 LBP LHPP LHX8 LIPT1 LRRC2 LRRFIP2 LSM10 LSM3 LTAP1 LTBP3 LY96 LYPD6 LYPLAL1 LYRM1 M6PR MAEL MAN2B1 MANF MAP1LC3A MAP3K6 MAPK3 MAPK7
MAPRE2 MAS1 MB MBIP MEA1 MEAF6 MED28 METAP2 MFSD2A MGST1 MIOX MIPEP MKRN1 MMACHC MMADHC MMP2 MOCOS MOK MPZL1 MRNIP MROH8 MRPL17 MRPL30 MRPL48 MRPL55
MRPS18B MRPS2 MRPS25 MRPS7 MRRF MRTO4 MSRB1 MTFR1L MTNR1B NAA11 NACA NAPA NCKAP1L NDRG4 NDUFA8 NDUFAF3 NDUFB11 NDUFS2 NECAB2 NECAP2 NEDD8 NET1 NFIL3 NHEJ1 NHERF2
NHP2 NINJ2 NKX3-1 NME3 NME5 NME6 NMU NOL12 NONO NOSIP NPAS2 NR1D1 NSDHL NSG2 NSUN4 NT5M NUBP2 NUDC NUDT1 OCM OPTN OSER1 OSGIN1 OTUB2 OXNAD1
PABPC1L PAIP2 PAIP2B PAK1 PAQR3 PARK7 PARL PARN PAXX PCBP3 PCGF3 PDE6D PEBP1 PEX11B PEX11G PGCKA1 PHEX PHKG2 PIGC PIGQ PIK3CD PINLYP PISD PITPNA PLEKHA2
PLET1 PMPCB POLB POLDIP3 POLR1D POLR1H POLR2G POMP POP4 PPIE PPIF PPIL3 PPP1R14D PPP2CA PRADC1 PRAM1 PRDX2 PRDX3 PRELP PRKAA2 PRKAG1 PRKCQ PRORP PRPSAP1 PRUNE1
PSEN1 PSENEN PSMC5 PSMD10 PSMF1 PYGL RAB21 RAB22A RAB38 RAB3B RAB4B RAB5IF RAB7A RABL3 RAD51C RAD52 RASSF4 RASSF6 RBM3 RBM7 RBM8A RBPMS2 RDH11 RFFL RHOH
RIDA RIPPLY2 RMI1 RMND1 RNASEK RNASET2 RNF122 RNF167 RNF169 RNF181 RNF24 ROGDI RPL22L1 RPL36A RPP25 RPS24 RPS27A RPUSD3 RRAS2 RRN3 RSL24D1 RUBCNL S100PBP SAMD10 SAP30BP
SAR1B SAXO5 SCAMP1 SCEL SCLY SDF4 SDHD SEC22A SELENOW SERINC4 SERPINB12 SERPINC1 SETD4 SF3B3 SGCE SGK1 SGSM3 SGTA SH3BGRL3 SHC3 SHROOM4 SIGMAR1 SKA3 SKOR1 SKP1
SLA2 SLC10A4 SLC10A6 SLC25A10 SLC25A19 SLC44A5 SLC5A11 SLC6A9 SMAD9 SMARCA2 SMIM7 SNAI2 SNAPC5 SNU13 SNUPN SNX1 SNX3 SOD1 SPAG7 SPATA16 SPATS2L SPC25 SPINK13 SPOCK1 SPOCK2
SPRY1 SPRY4 SPTLC2 ST3GAL2 STAT4 STMN1 STON1 STON2 STX12 STX5 STXBP6 SUMO3 SUPT20H SUPT4H1 SUSD1 SYNGR4 SZRD1 TAF12 TARBP2 TAT TBC1D25 TBC1D7 TBX19 TCEA2 TDRD1
TEKTL1 TEX35 TFAP2E TGFB3 THAP11 THAP7 TIMM17A TIMM17B TJP1 TK1 TK2 TMEM106C TMEM11 TMEM126B TMEM163 TMEM167B TMEM183A TMEM217B TMEM231 TMEM41B TMEM60 TNNI3 TNRC18 TOM1L1 TOMM22
TOMM5 TPGS2 TPH2 TPI1 TRAPPC2L TRIM71 TRIR TRPM1 TSC2 TSNAX TSPAN31 TTC39A TTK TTLL11 TUBB2A TULP4 TWF2 TXNDC2 TXNDC9 TXNL4A U2AF1L4 UBE2A UBE2N UBE2V1 UBL7
UBXN7 UCK2 UMODL1 UQCRH URM1 VAMP2 VAMP8 VCF2 VDAC2 VDAC3 VPS25 VPS29 VPS35L VTI1B WASL-DT WDR82 WDR83OS WFDC8 WFS1 XRCC3 YIPF1 YWHAE YWHAG YWHAH YWHAQ
ZBTB21 ZBTB47 ZFAND3 ZFP57 ZFYVE26 ZKSCAN5 ZMAT3 ZMYND19 ZNF18 ZNF281 ZNF287 ZNF414 ZNF592 ZNF704 ZNF707 ZWINT ZYX ZZZ3
